Organism: Mus musculus
Source: Enrichr library RummaGEO DrugPerturbations 2025
Set type: genes differentially expressed after treatment with a drug or compound
Resource: https://rummageo.com/

Up-regulated or higher (620):
Fkbp5, Gstz1, Smim19, Pdk1, Fggy, Hlf, Trp53inp1, Aldh1l1, Ankrd28, Ubxn6, Nploc4, Nceh1, Tigd5, Lepr, Septin9, Frzb, Snx12, Pakap, Selenoi, Abat, Ntrk2, Inhbb, Themis, Gas6, Psap,
Aass, Slc37a4, Ppef2, Man1a2, Fut8, Ngly1, Arhgef39, Gde1, Limk1, Hfe, Pdxp, Xrcc3, Mmd, Rbfox2, Hrob, Pctp, Oat, Khk, Stk10, Ddit4, Borcs7, Enpep, Ube3c, Lhpp, Hccs,
Sigirr, Alpk3, Cdkn1c, Gal3st1, Rbm3, Slc39a5, Rwdd2a, Cenpw, Fem1c, Dhrs7, Hadha, Cmbl, Anxa1, Bnc2, Sulf2, Rnf185, Hpgd, Tmem185a, Nfe2l1, Vps13a, Erbb4, Pex11a, Il22ra1, Foxo1, Mgam,
S100a13, Crybg2, Smim3, Pm20d1, Cers6, Lrsam1, Gpam, Wasf1, Slc15a4, Ptpn6, Rwdd2b, Galnt3, Slc16a7, Rilpl2, Aqp4, Kif1b, Tmem135, Ptpn4, Hrk, Ankrd40, Cdc14a, Cdh4, Trappc6b, Ace, App,
Cerkl, Skida1, Cpox, Cfap20dc, Vsir, Rac3, Fmo2, Ctcfl, Adora1, Tlcd4, Rora, Lrrc20, Fscn2, Prelid2, Nnt, H3c13, Dph3, Tkfc, Aldh4a1, Pdk4, Ttpa, Galk2, H3c1, Pdxk, Tmem98,
Coq9, Por, Rbm19, Mogat2, Smpd3, Slc22a3, Pik3cb, Stx2, Mogat1, Eeig2, Sack1f, Mfsd2a, Slc25a15, Tor1a, Tmem120a, Ak4, Sbk1, Mab21l2, Cfap54, Cpeb3, Rap1gds1, Metrn, Myo1d, Cnnm2, Fmo1,
A4gnt, Slc26a4, Prune1, Ca2, Tcim, Kif1c, Lmo7, Fmo3, Aldob, Sgk1, Ccp110, Naaladl2, Rmdn2, Dpy30, Mat1a, Rag2, Enc1, Rad54b, Chmp6, Lgalsl, Pithd1, Aifm2, Pde1a, Rnf130, Hexb,
Tnfrsf19, Ampd3, Anxa5, Cbr4, Fam151b, Gga2, Rhbg, Slc25a10, Apoc2, Aco1, Ccdc71l, Lamb3, Drc8, Dlec1, Tm6sf2, Lrtm2, Pmm1, Plpp1, Esyt1, Dnajc28, Kbtbd11, Pdlim2, Cfap69, Slc4a4, Nt5dc1,
Rbm46, Pax8, Rundc3a, Hs3st2, L3hypdh, Fgfbp1, Ier3, Tssk6, Cdkn2c, Ddhd2, Adamts1, Gprin2, Plppr1, Pnpla8, Lrtm1, Spatc1, H6pd, Agmat, Apmap, Patz1, Scn4b, Syt3, Pptc7, Mroh8, Tmcc3,
Afp, Luzp1, Slc2a2, Cttnbp2nl, Fez1, Ube2e2, Fzd4, Mgst3, Ppp1r3g, Abhd6, Glce, Slc25a19, Tfcp2l1, Rspo3, Slc17a4, Mmadhc, Uba6, Dclre1a, Cebpd, Ccdc120, Wbp1l, Mroh9, Tsc22d3, Sypl1, Pdzrn3,
Ptp4a3, Sardh, Acot6, Dntt, Fndc10, Wwtr1, Agpat3, Vnn1, Palld, Nqo1, Hadh, Ccr10, Lipa, Mybl1, S1pr2, Hycc1, Bpnt2, Sec23a, Stard5, Kras, Rab27a, Ormdl3, Bche, Acss3, Rdh16,
Egln2, Pi16, Cdc42se1, Slc27a4, Arhgef9, Cdcp1, A1bg, Rasgrp2, Odc1, Crls1, Slc16a5, Wwp1, Rundc3b, Chchd6, Nampt, Rnf139, Pex3, Zfp608, Klhl35, Gypc, Phc1, Esrrg, Ppargc1a, Ppcs, Dusp14,
Bltp1, Crat, Cgrrf1, Sult1a1, Esr1, Tmem42, Gja4, Wasf3, Rhoq, Ano10, Insl6, Col5a3, Cd36, Entpd5, Folh1, Fmo5, Clmp, Elf1, Chchd4, Stap1, Rab30, Zfp423, Arf6, Idh2, Net1,
Tuba8, Gpat4, Igf2bp2, Mme, Ube2g2, Gbe1, Retsat, Desi2, Kcnn1, Sorl1, Gmfg, Itga4, Kcnab1, Hnmt, Gpx4, Slc25a13, Rcan2, Sec22b, Atl2, Arhgef3, Col12a1, Ptpmt1, Raf1, Unc119b, Slc35g1,
Rnf14, Or2h2, Egln3, Nudt12, Lipg, Gimd1, Slc12a3, Pank1, Gnmt, Spire2, Slc37a2, Gprasp3, Syap1, Fam174a, Crcp, Csnk1g3, Rab3d, Nptn, Abcd2, Nt5e, Kif16b, Nr1i3, Thrsp, Ube2g1, Cnga4,
Mycl, Plekha1, Rnd2, Samd4, Nol4l, Prlr, Mpc1, Rbm34, Slc18a1, Smim36, Mfap3l, Tmem65, Dzip1l, Mylip, Pbx1, Acer2, Slc25a32, Ttc23, Slain2, Cyp17a1, Calr3, Fhl2, Abhd2, Rapgef5, Slc44a3,
Tomm40l, Cyp39a1, Sema5b, Large2, Abhd17a, Ahcy, Copz2, Htatip2, Peli2, Rcan1, Mzf1, Osbpl3, Mtmr6, Map4k4, Pttg1ip, Mpzl2, Cacna2d4, Psca, Fbxw11, Aplp2, Nnmt, Plin5, Dhrs13, Vldlr, Treh,
Agbl3, Rasl10b, Chpt1, Fitm1, Fhod3, Hmgcl, Maoa, Gna13, Zc2hc1a, Tdrp, Cibar1, Glrx5, Tango2, Atp23, Ppp1r3b, Abhd15, Tmtc2, Pole4, Rtn4, Tmem63c, Ube3d, Trappc4, Apoa4, Ccng2, Neu2,
Echdc3, Yipf1, Plekha8, Pgpep1l, Cd1d1, Armh3, Hspa2, Cadm1, Celsr1, Them6, Mcrip2, Ten1, St3gal5, Ppm1a, Nhlrc2, Morc4, Acadm, Myom3, Pacs2, Fitm2, Bex4, Neu3, Dnaja2, Snrpn, Gpat3,
Igfbp5, Edil3, Tmem141, Rhob, Pabpc4l, Tmco1, Kdm4d, Chd1l, Lratd2, Rorc, Ptp4a1, Fktn, Alpl, Rab43, Trdmt1, Hsdl2, Slc1a4, Pex19, Abcc4, Osbpl5, Plod1, Postn, Lonrf3, Glipr1l2, Pcp4l1,
Bhmt, Mb21d2, Pls1, Hipk3, Slc25a20, H1f2, Cog6, Peds1, Paqr7, Itprid2, Acot11, Pde4d, Gpt2, ZNF483, Pnldc1, Armc8, Slc35f2, Nhlrc3, Clstn3, Sik1, Lgals1, Akr1d1, Pdha1, Lrrc28, Cend1,
Pla2g15, Slc1a2, Cacng7, Slc12a2, Tdo2, Atp6v0d2, Etfdh, Ehhadh, Nrp2, Def8, Atg12, Ero1a, St3gal6, Kcnk4, Smpdl3a, Cyp4x1, Cidea, Qtman, Ephb2, Ghrhr, Slc28a1, Dtx3l, Dnah1, Ddx5, Setbp1,
Eda, Fermt1, Ankrd40cl, Psmd5, Tcn2, Rnf170, Glis1, Vac14, Robo1, Chrna2, Cry1, Slc25a27, Ca6, Bmper, Cnst, Extl1, Pde7a, Dgat2l6, Ildr2, Vcam1, Tomm20, Tmem41a, Cdc45, Aldh6a1, Lyplal1,
Carnmt1, Parp16, Pls3, Pank3, Dhcr24, Gda, Arl4a, Impg2, Adra2b, Xpc, Map3k13, Spata6l, Rabep1, Bspry, Mtg1, Kdsr, Lcn2, Marchf5, Maob, Meox2, Tgfbr2, Abcd3, Mfn2, Tceal8, Btbd3,
Abhd3, Ei24, Stambpl1, Chi3l1, Tspan7, Ppp1ca, Pparg, Slc35f3, Pigp, Vxn, Cotl1, Actg1, Phf19, Plscr2, Tenm3, Glrx, Sccpdh, Cpeb2, Sgms1, Parl

Down-regulated or lower (738):
2900026A02Rik Aatf Aatk Abca1 Abcb10 Abcb11 Abcb1b Abcf3 Acox3 Acsl6 Actn1 Actn4 Acvr2b Acy1 Adamts10 Adcyap1 Adgrd1 Adgrf1 Adrb3 Afm Agl Ago1 Aipl1 Akt1s1 Alcam
Alg6 Alg8 Alkbh2 Alkbh6 Amdhd2 Ankrd54 Apeh Apoa1 Aqp7 Arap1 Arf5 Arfgap2 Arhgap26 Arhgap6 Arhgef10l Arid3b Arrdc3 Asxl2 Atad2 Atf4 Atg13 Atg2a Atg2b Atg4d Atg9a
Atn1 Atp8b1 Atxn2 B3gat3 Bag6 Bbs4 Bcar1 Bhlhe41 Bicd2 Bicra Bin1 Blnk Bmp4 Bok BOLA2B Brdt Bri3bp Brip1 Bsdc1 Btbd8 Btg3 Bud23 C1s1 C6 C8a
C8b Cables1 Cabyr Cacna1a Cacna1i Cadm4 Calhm6 Capn1 Capn3 Capn8 Casd1 Casp3 Castor2 Cbfb Cbx2 Ccdc149 Ccdc163 Ccdc174 Ccdc38 Ccdc8 Ccnt1 Cd19 Cd276 Cd4 Cd79a
Cdhr5 Cdk19 Cdk2 Cdkal1 Cenpa Cenpe Cenpx Cep295 Cep57 Cep57l1 CES3 Ces4a Cgn Chlsn Chmp7 Ciao2b Cib3 Cilk1 Clcn2 Cldn3 Cldnd2 Cmpk2 Cmtm6 Cnmd Cnot6
Cnpy3 Cog8 Col25a1 Col6a6 Colgalt2 Comt Cops7b Cpne2 Creld1 Crtc3 Csad Csk Csnk1g2 Cspg5 Cstf3 Ctdnep1 Ctsa Cuedc1 Cxcl14 Cyp2u1 Cyp7b1 Cyth2 D630045J12Rik Dact1 Dalrd3
Daxx Dbp Dcaf1 Dcaf11 Dclre1c Dcx Ddx47 Dedd Dedd2 Deptor Dhx15 Dhx33 Dhx36 Dhx58 Dkk4 Dlg3 Dlgap1 Dmrt2 Dmrt3 Dna2 Dnajb5 Dnajc1 Dnajc22 Dnase2a Dnm1l
Dnm2 Dpm2 Dpp7 Dpy19l3 Drc12 Dtx1 Dtx2 Dus3l Dvl3 Dynlrb2 Dyrk1b E2f4 E2f7 E2f8 Echdc2 Edc3 Edem2 Eef2k Efna3 Egfr Egr1 Eif5b Elovl3 Elp3 Emp2
Enho Epb41l3 Epb41l4b Erc2 Erln Ern1 Erp27 Esco2 Etnk1 Etv3 Eva1a Exosc1 F12 Fabp5 Faf2 Fam120a Fam184a Fam204a Fam222a Farp1 Fbrs Fbxl3 Fdx2 Fermt2 Fgfr1
Fgfr2 Fkbp11 Flad1 Fmn2 Fndc3a Fnip1 Foxa3 Foxk1 Foxn3 Foxp1 Foxq1 Fpgt Frrs1 Furin Fxyd1 Fzd6 Fzr1 G2e3 Galc Ganab Gap43 Gcnt4 Gdi1 Ggcx Ggps1
Galt Gigyf1 Gnas Gnl3 Gns Gorasp1 Gpat2 Gpatch3 Gpbp1l1 Gpcpd1 Gphn Gpkow Gpr146 Gpr153 Gprc5c Gps2 Grem2 Grm8 Grtp1 Gsap Gsdmd Gse1 Gsk3a Gtf2f1 Gtf2ird1
Gtpbp10 Gtpbp4 Hapstr1 Hc Hdac1 Hectd3 Helz2 Herc6 Hes1 Hes6 Hmx1 Hnf1b Hnrnpl Hnrnpu Hnrnpul1 Cpd Hps1 Hps4 Hsd17b2 Hsd17b6 Hsd3b7 Hsf1 Id2 Ier2 IFI27L2
Ifnar1 Ift46 Igf1 Il12rb1 Il6st Ilf2 Impact Ino80 Ino80d Inpp4a Rif1 Ints2 Ints8 Iqcb1 Ireb2 Irf2 Irf3 Irf5 Irf6 Irf7 Irf9 Isg15 Itpr2 Jade1 Jmjd4
Jmjd8 Jpt1 Junb Kansl1l Kcnk10 Kcp Kctd5 Kdf1 Kdm3a Kdm5a Kdm5b Kdm6b Kin Klf7 Klf9 Klhdc7a Klhl2 Klkb1 Kyat1 Lama3 Lancl1 Larp4b Lax1 Lgi2 Lhx4
Lifr Lin9 Lmf1 Lnx1 Lrp10 Lsg1 Lsm14b Lsm7 Lsr Luc7l2 Lysmd1 Malt1 Mamdc4 Maml1 Man2b1 Map2k7 Mapk15 Mapkapk3 Marf1 Masp1 Mast1 Max Mblac2 Mcm10 Mcm7
Mcoln1 Med12 Med13l Med24 Med27 Meiob Mep1b Mettl27 Mfn1 Mga Midn Mitd1 Mlxipl Mn1 Morn4 Mov10 Moxd1 Mpdz Mrnip Mms19 Msx1 Mtf2 Mtres1 Mtss1 Mx1
Mxd1 Mybbp1a Myef2 Myh10 Mylk Myo18a Myo1e Myo6 Nab2 Naga Nasp Nbr1 Ncoa3 Neb Neil2 Nfx1 Nhej1 Nhsl1 Nol12 Nop56 Nop58 Nop9 Nox1 Nox4 Noxa1
Npr2 Nr1d1 Nr1d2 Sf1 Nrg3 Nrp1 Nub1 Nudt14 Nudt22 Nudt7 Nup88 Nvl Nxpe2 Ocln Ogfrl1 Or4p4 Or5i1 Or9a4 Osgin1 P2rx4 Pak1ip1 Pax5 Paxbp1 Pbx2 Pcbp4
Pcgf6 Pcmtd1 Pcmtd2 Pdilt Pelo Pet100 Pfdn2 Pgghg Pggt1b Phf1 Phka2 Pi4k2a Pigb Pim1 Pkdrej Plcd4 Plekhj1 Plod3 Plxnb2 Pmm2 Pnpt1 Polb Ppargc1b Ppid Ppm1d
Ppm1m Ppp1r14a Ppp1r15a Ppp1r35 Ppp1r9a Pprc1 Ppwd1 Prdm10 Prkcz Pkd2 Prkd3 Prkg2 Proc Prpf18 Prr12 Prr14 Prr3 Prrc2b Prrx1 Psen2 Psma1 Psma4 Ptch1 Ptpn3 Pura
Pyroxd2 Rab17 Rab3gap1 Rangap1 Rapgef4 Rapgef6 Rasgrp4 Rassf3 Rbbp5 Rbms1 Rbp1 Rcl1 Rd3 Recql5 Rela Rell1 Rgs3 Rhof Rictor Ring1 Rnd3 Rnf111 Rnf167 Rnf25 Rnf31
Rnf39 Rnft1 Ror1 Rp9 Rph3al Rpl12 Rpl13a Rpl28 Rpl38 Rpp38 Rrbp1 Rrp9 Rsad2 Rtf1 Rtp4 Rundc1 Saa4 Samd11 Sart1 Scap Scara5 Scn2b Scnn1a Scyl1 Sdc4
Sdr9c7 Sec62 Sel1l3 Selenok Selp Sema3e Sema4g Septin5 Serpina12 Serpina9 Serpine2 Serpinf2 Sertad4 Setd1b Setd5 Sf3a2 Sh2b2 Shank2 Sharpin Shc1 Shcbp1l Shtn1 Sipa1 Sipa1l3 Sirt1
Sirt4 Sla2 Slc12a4 Slc12a5 Slc17a2 Slc19a2 Slc22a7 Slc29a3 Slc30a3 Slc30a5 Slc35b3 Slc35e3 Slc38a3 Slc41a1 Slco2a1 Slco5a1 Smc5 Smchd1 Smcr8 Smim44 Snapin Sned1 Snrnp48 Snrpa Sntg2
Snx22 Sorbs2 Sort1 Sox9 Spata22 Sphkap Spon2 Spred2 Spry4 Srcap Srrm4 Srsf7 Ssbp3 Sstr3 St3gal3 Stat6 Stk4 Stx4a Styk1 Susd4 Suz12 Syvn1 Taf15 Taf5 Tap2
Tarbp1 Tarbp2 Tbc1d10a Tbc1d15 Tbc1d22b Tbc1d2b Tbc1d30 Tbcel Tbk1 Tbx6 Tcaim Tcf20 Tcf7l1 Tcp11l2 Tes Tet2 Tfap4 Tgm1 Thoc2 Thoc5 Thra Tial1 Ticam1 Tirap Tk2
Tmem125 Tmem144 Tmem161a Tmem183a Tmem19 Tmem218 Tnik Tnk2 Tnks2 Tnpo2 Tns2 Top1 Tpp1 Tpp2 Tpst2 Tradd Traf4 Trappc11 Trib1 Trim27 Trim8 Trip4 Trir Trit1 Trmo
Trmt2a Trp53 Tsc1 Tshz2 Tspan33 Ttc39b Ttc39c Tti2 Tuft1 Tut7 Txk Txlna U2af1 U2af2 Uba2 Uba7 Ubald1 Ube2u Upf1 Uri1 Usb1 Usp4 Usp8 Utp14a Vamp5
Vegfb Veph1 Vps72 Washc1 Washc5 Wbp1 Wdcp Wdr62 Wdr74 Wdsub1 Wif1 Wipf2 Wipi1 Wnk4 Wsb1 Wtap Xaf1 Xbp1 Ypel3 Ythdf1 Zbtb10 Zbtb18 Zbtb7b Zcrb1 Zfand4
Zfat Zfp414 Zfp445 Zfp507 Zfp692 Zfyve26 Zkscan7 ZNF251 ZNF280B Znrf1 Zrsr2 Sp2 Zswim4

Gene list: GSE171269 1 V 3 PIOGLITAZONE MOUSE
Study: GSE171269
